# BRD-K91370081_-666_HEPG2_6.0_h_10.0_um

Organism: Homo sapiens
Source: Harmonizome dataset LINCS L1000 CMAP Signatures of Differentially Expressed Genes for Small Molecules
Set type: small molecule perturbation
Association: gene-small molecule associations by differential expression of gene following small molecule perturbation
Measurement: gene expression by L1000 assay

Increased expression (141):
- 1060P11.3
- ABAT (4-aminobutyrate aminotransferase)
- AKAP8L (A-kinase anchoring protein 8 like)
- ANKRD28 (ankyrin repeat domain 28)
- AQP3 (aquaporin 3 (Gill blood group))
- ARID4B (AT-rich interaction domain 4B)
- ATF3 (activating transcription factor 3)
- ATF6 (activating transcription factor 6)
- ATP1B1 (ATPase Na+/K+ transporting subunit beta 1)
- BAZ1A (bromodomain adjacent to zinc finger domain 1A)
- BAZ2B (bromodomain adjacent to zinc finger domain 2B)
- BCL3 (BCL3 transcription coactivator)
- BRD2 (bromodomain containing 2)
- CADM1 (cell adhesion molecule 1)
- CCL20 (C-C motif chemokine ligand 20)
- CCN1 (cellular communication network factor 1)
- CCNL1 (cyclin L1)
- CD55 (CD55 molecule (Cromer blood group))
- CDKN1B (cyclin dependent kinase inhibitor 1B)
- CHIC2 (cysteine rich hydrophobic domain 2)
- CHMP4A (charged multivesicular body protein 4A)
- CLK4 (CDC like kinase 4)
- COL11A1 (collagen type XI alpha 1 chain)
- COQ10B (coenzyme Q10B)
- CSGALNACT1 (chondroitin sulfate N-acetylgalactosaminyltransferase 1)
- CSNK1A1 (casein kinase 1 alpha 1)
- CSRP2 (cysteine and glycine rich protein 2)
- CTNNAL1 (catenin alpha like 1)
- CXCL13 (C-X-C motif chemokine ligand 13)
- CXCL2 (C-X-C motif chemokine ligand 2)
- CXCL8 (C-X-C motif chemokine ligand 8)
- CYLD (CYLD lysine 63 deubiquitinase)
- DDIT3 (DNA damage inducible transcript 3)
- DDX10 (DEAD-box helicase 10)
- DNAJB2 (DnaJ heat shock protein family (Hsp40) member B2)
- DUSP1 (dual specificity phosphatase 1)
- DUSP6 (dual specificity phosphatase 6)
- EFNA1 (ephrin A1)
- EGR1 (early growth response 1)
- EPHA2 (EPH receptor A2)
- F2RL1 (F2R like trypsin receptor 1)
- FNBP4 (formin binding protein 4)
- FNDC3B (fibronectin type III domain containing 3B)
- FOS (Fos proto-oncogene, AP-1 transcription factor subunit)
- FOSB (FosB proto-oncogene, AP-1 transcription factor subunit)
- FOSL1 (FOS like 1, AP-1 transcription factor subunit)
- FOXO3 (forkhead box O3)
- GADD45A (growth arrest and DNA damage inducible alpha)
- GADD45B (growth arrest and DNA damage inducible beta)
- GEM (GTP binding protein overexpressed in skeletal muscle)
- GLS (glutaminase)
- H2AC6 (H2A clustered histone 6)
- H2BC12 (H2B clustered histone 12)
- H2BC5 (H2B clustered histone 5)
- HES1 (hes family bHLH transcription factor 1)
- HMGCS1 (3-hydroxy-3-methylglutaryl-CoA synthase 1)
- ICAM1 (intercellular adhesion molecule 1)
- ID2 (inhibitor of DNA binding 2)
- IER2 (immediate early response 2)
- IER3 (immediate early response 3)
- IFRD1 (interferon related developmental regulator 1)
- IGF2BP2 (insulin like growth factor 2 mRNA binding protein 2)
- IL6 (interleukin 6)
- IMPA1 (inositol monophosphatase 1)
- INPP1 (inositol polyphosphate-1-phosphatase)
- INTS6 (integrator complex subunit 6)
- IRF1 (interferon regulatory factor 1)
- ISG20 (interferon stimulated exonuclease gene 20)
- JMJD1C (jumonji domain containing 1C)
- JUN (Jun proto-oncogene, AP-1 transcription factor subunit)
- JUNB (JunB proto-oncogene, AP-1 transcription factor subunit)
- JUND (JunD proto-oncogene, AP-1 transcription factor subunit)
- KDM3A (lysine demethylase 3A)
- KDM5B (lysine demethylase 5B)
- KLF10 (KLF transcription factor 10)
- KLF6 (KLF transcription factor 6)
- KMO (kynurenine 3-monooxygenase)
- KMT5B (lysine methyltransferase 5B)
- LDLR (low density lipoprotein receptor)
- LPIN1 (lipin 1)
- MAFF (MAF bZIP transcription factor F)
- MAP1LC3B (microtubule associated protein 1 light chain 3 beta)
- MAP7 (microtubule associated protein 7)
- MCL1 (MCL1 apoptosis regulator, BCL2 family member)
- MED13 (mediator complex subunit 13)
- MTUS1 (microtubule associated scaffold protein 1)
- NEDD4L (NEDD4 like E3 ubiquitin protein ligase)
- NFKBIA (NFKB inhibitor alpha)
- NR4A1 (nuclear receptor subfamily 4 group A member 1)
- OGA (O-GlcNAcase)
- PHLDA1 (pleckstrin homology like domain family A member 1)
- PHLDA2 (pleckstrin homology like domain family A member 2)
- PPM1D (protein phosphatase, Mg2+/Mn2+ dependent 1D)
- PPP1R15A (protein phosphatase 1 regulatory subunit 15A)
- PPP1R2 (protein phosphatase 1 regulatory inhibitor subunit 2)
- PSPC1 (paraspeckle component 1)
- PTBP2 (polypyrimidine tract binding protein 2)
- QKI (QKI, KH domain containing RNA binding)
- RAB5A (RAB5A, member RAS oncogene family)
- RABGAP1 (RAB GTPase activating protein 1)
- RAE1 (ribonucleic acid export 1)
- RB1CC1 (RB1 inducible coiled-coil 1)
- RBBP6 (RB binding protein 6, ubiquitin ligase)
- RBM39 (RNA binding motif protein 39)
- RELB (RELB proto-oncogene, NF-kB subunit)
- RHOB (ras homolog family member B)
- RIOK3 (RIO kinase 3)
- RND3 (Rho family GTPase 3)
- RNMT (RNA guanine-7 methyltransferase)
- RSRC2 (arginine and serine rich coiled-coil 2)
- SAT1 (spermidine/spermine N1-acetyltransferase 1)
- SDC4 (syndecan 4)
- SELENOP (selenoprotein P)
- SIK3 (SIK family kinase 3)
- SLC2A6 (solute carrier family 2 member 6)
- SNAPC1 (small nuclear RNA activating complex polypeptide 1)
- SOX4 (SRY-box transcription factor 4)
- SPAG9 (sperm associated antigen 9)
- SQSTM1 (sequestosome 1)
- TCF7L2 (transcription factor 7 like 2)
- TERF2IP (TERF2 interacting protein)
- TFE3 (transcription factor binding to IGHM enhancer 3)
- TNFAIP3 (TNF alpha induced protein 3)
- TOP1 (DNA topoisomerase I)
- TSC22D1 (TSC22 domain family member 1)
- TSC22D2 (TSC22 domain family member 2)
- TXNIP (thioredoxin interacting protein)
- U2SURP (U2 snRNP associated SURP domain containing)
- UBR4 (ubiquitin protein ligase E3 component n-recognin 4)
- UBXN4 (UBX domain protein 4)
- VAPA (VAMP associated protein A)
- WAC (WW domain containing adaptor with coiled-coil)
- WSB1 (WD repeat and SOCS box containing 1)
- WT1 (WT1 transcription factor)
- YTHDC1 (YTH N6-methyladenosine RNA binding protein C1)
- ZBTB20 (zinc finger and BTB domain containing 20)
- ZBTB43 (zinc finger and BTB domain containing 43)
- ZC3H11A (zinc finger CCCH-type containing 11A)
- ZFP36 (ZFP36 zinc finger CCCH-type)
- ZNF274 (zinc finger protein 274)
- ZNF451 (zinc finger protein 451)

Decreased expression (83):
S100A9, MSH6, FEN1, CD14, MAGEA3, NQO1, C6orf62, IGLV2-23, MCAM, LYZ, ALDH1A1, SKP2, DPYSL2, AKR1C1, CPB1, CEBPA, PPP1R3C, MPZL2, FHL1, S100A8, RPS11, ALDH3A1, ADSL, TLCD3A, PDCD2,
EIF4B, CLC, AKR1B1, ITGB1BP1, PIK3R1, ANXA1, CCDC86, HSPA1A, LPCAT1, AKR1C3, TPD52L1, CASP1, GREM1, ALOX5AP, UNG, TUSC3, SLC75A1, HBB, ANXA4, ALOX5, CSTA, MAT2A, TMEM97, HSPA8, STEAP1,
IGLL3P, RPL27A, CRYBG1, BID, RRM2, XBP1, IGKC, TMEM14A, VGLL1, FBLN1, CADPS2, WNT5A, RARRES1, OLFM4, GPNMB, HEBP2, EYA2, SYNE3, IGHM, RPA1, IGL, SNN, AMIGO2, SAMM50, CAMKK2,
AKR1C2, TUBB, CAMK2N1, MLPH, TGFBR3, PGK1, ADIRF, C14orf132
